Set: Carbidopa (monohydrate)_NCI-H596
Species: Homo sapiens
Database: Harmonizome dataset Tahoe Therapeutics Tahoe 100M Perturbation Atlas
Description: Carbidopa (monohydrate) perturbation in NCI-H596 cell line (Tahoe Therapeutics)
Set type: drug perturbation
Association: gene-drug perturbation associations by differential expression of gene following drug perturbation
Measurement: gene expression by RNA-seq

Increased expression (93):
COG5 ESYT2 PAFAH1B1 ZCCHC7 ELL2 WDFY2 MDM2 FN1 RPLP1 AGAP1 NUMB RUNX1 FRMD5 SBF2 FNDC3A CSNK1A1 GBE1 PRKCA TMSB10 ASH1L STC1 PDE4D AOPEP NAV2 AP3B1
B2M EFNA5 NF1 FMNL2 EGLN1 TXNRD1 CARD16 PKM PGK1 USP34 KCNMA1 SERPINE2 OGA PIK3C2A IMMP2L CMIP MGAT5 HIVEP2 PRRC2C PITPNC1 ARIH1 KMT2C FNIP1 AKAP9 PTK2
AKAP13 UBR5 PUM2 RPL15 ANKRD12 TBC1D22A TRIO GOLGA4 SLC2A3 SETD5 ENO1 GPC6 CANX MKLN1 JMJD1C AKAP12 LPP ERRFI1 TTC3 MYH9 MARCHF6 KTN1 PTPRM FUBP1 ROBO2
HELZ LRIF1 NEDD4L CNKSR3 VCL PAN3 MYOF FBXO11 SND1 LRRFIP1 NKD1 ELF3 HSP90B1 MMAB RPL7 DST SYAP1 INTS6

Decreased expression (100):
HSP90AA1 PTMA NDRG1 RPS8 P4HA1 IGF2 TENM3 YWHAZ IGFBP3 ACTG1 GAPDH HSPA5 MYCBP2 HSP90AB1 ANKHD1 RPL19 SLC5A3 MED13L NAP1L1 RAP1B GLS2 EIF4G2 RORA HNRNPC PABPC1
CTNNA1 NCOR1 RPL23 VMP1 VIM HNRNPU HNRNPA2B1 EIF1 FLNB LRBA NCOA3 RPS6 HDLBP RICTOR PCCA MBD5 SQSTM1 FNDC3B GRB10 ZBTB20 ARID4B ITGB1 DCBLD2 NFAT5 TPT1
MSI2 SMYD3 DLG1 TRA2A ZFAND3 UBR4 CDC42BPA SERPINE1 NAMPT CD2AP AFDN NALF1 FAM162A ANKRD11 ANXA2 MAML2 MACF1 PLOD2 HMGA2 PPP6R3 SLC38A2 EXT1 EGR1 AHNAK CTNNB1
ZNF638 KANSL1 MYO1E RPL9 RBPJ ASPH SEMA3A RERE RB1CC1 GLG1 RBM39 SOS1 RPS19 NPM1 ERC1 RABGAP1L ZNF292 DNAJC5 DSCAM ITCH SYT1 POTEF HMGA1 CNOT2 DENND1A
